Allopurinol_MIA PaCa-2
Homo sapiens, Harmonizome dataset Tahoe Therapeutics Tahoe 100M Perturbation Atlas

Allopurinol perturbation in MIA PaCa-2 cell line (Tahoe Therapeutics)

Set type: drug perturbation
Association: gene-drug perturbation associations by differential expression of gene following drug perturbation
Measurement: gene expression by RNA-seq

Increased expression (100):
EEF2, TMSB4X, DST, ERRFI1, SPAG9, GBE1, PGK1, SCD, ERO1A, MYOF, APP, HOOK2, TRIO, KDM3A, PTPRF, ANXA1, MACF1, HSP90AB1, CANX, HSPA5, FMNL2, KCNMA1, ESYT2, EZR, HDAC9,
BNIP3L, TXNRD1, RUNX1, LOXL2, TNS3, JUN, DYNC1H1, SQSTM1, FTH1, GNPDA1, NFAT5, LDHA, DLG1, PPP1R15A, YEATS2, CLIP2, EFNA5, SMG1, PLK2, MYH9, EIF4H, HNRNPU, KDM4C, ITPR3, EEF1A1,
EPHA4, FLNB, FNIP1, LRRC49, MINDY2, HDLBP, AGAP1, TP63, YWHAQ, HNRNPH1, EIF3A, NPM1, ASAP2, CMIP, TFRC, CSMD3, RERE, ANXA2, HSPA8, ERC1, CALR, RAB7A, SDK1, ZDHHC14, SPTAN1,
SLK, DOCK11, CAPRIN2, PFKFB4, PRELID2, NDRG1, DENND1A, ARRDC3, UAP1, RASSF8, KDM2A, ENO2, RNMT, KDM4B, HELZ, PTPRJ, YWHAG, CNOT1, TTC3, DPYSL2, NAV2, GYS1, CD44, SET, CAMTA1

Decreased expression (100):
- GAPDH (glyceraldehyde-3-phosphate dehydrogenase)
- VIM (vimentin)
- MT2A (metallothionein 2A)
- TMSB10 (thymosin beta 10)
- RPL35A (ribosomal protein L35a)
- PABPC1 (poly(A) binding protein cytoplasmic 1)
- RPS6 (ribosomal protein S6)
- HSP90AA1 (heat shock protein 90 alpha family class A member 1)
- MT1E (metallothionein 1E)
- SEMA3A (semaphorin 3A)
- PHLDB2 (pleckstrin homology like domain family B member 2)
- STAT1 (signal transducer and activator of transcription 1)
- TOP2A (DNA topoisomerase II alpha)
- MT1X (metallothionein 1X)
- HMGA1 (high mobility group AT-hook 1)
- RPL12 (ribosomal protein L12)
- FTL (ferritin light chain)
- RPS8 (ribosomal protein S8)
- ACTG1 (actin gamma 1)
- ADGRG6 (adhesion G protein-coupled receptor G6)
- TNFRSF6B (TNF receptor superfamily member 6b)
- RPLP0 (ribosomal protein lateral stalk subunit P0)
- GCLM (glutamate-cysteine ligase modifier subunit)
- CENPF (centromere protein F)
- POTEF (POTE ankyrin domain family member F)
- SLC38A2 (solute carrier family 38 member 2)
- WARS1 (tryptophanyl-tRNA synthetase 1)
- RIGI (RNA sensor RIG-I)
- TXNIP (thioredoxin interacting protein)
- IFIT2 (interferon induced protein with tetratricopeptide repeats 2)
- SMC4 (structural maintenance of chromosomes 4)
- RPL23 (ribosomal protein L23)
- MAP1LC3B (microtubule associated protein 1 light chain 3 beta)
- PTMA (prothymosin alpha)
- RPS23 (ribosomal protein S23)
- RPL5 (ribosomal protein L5)
- NUCKS1 (nuclear casein kinase and cyclin dependent kinase substrate 1)
- EIF2AK2 (eukaryotic translation initiation factor 2 alpha kinase 2)
- PHLDA1 (pleckstrin homology like domain family A member 1)
- IFITM1 (interferon induced transmembrane protein 1)
- PDIA3 (protein disulfide isomerase family A member 3)
- RPS24 (ribosomal protein S24)
- S100A9 (S100 calcium binding protein A9)
- IFI6 (interferon alpha inducible protein 6)
- PFN1 (profilin 1)
- RPLP2 (ribosomal protein lateral stalk subunit P2)
- TFPI (tissue factor pathway inhibitor)
- PTPN12 (protein tyrosine phosphatase non-receptor type 12)
- RPL28 (ribosomal protein L28)
- RPLP1 (ribosomal protein lateral stalk subunit P1)
- YBX1 (Y-box binding protein 1)
- RPL19 (ribosomal protein L19)
- CAPZA1 (capping actin protein of muscle Z-line subunit alpha 1)
- RACK1 (receptor for activated C kinase 1)
- IFIH1 (interferon induced with helicase C domain 1)
- RPL36 (ribosomal protein L36)
- RPL9 (ribosomal protein L9)
- RPS19 (ribosomal protein S19)
- FOSL1 (FOS like 1, AP-1 transcription factor subunit)
- GART (phosphoribosylglycinamide formyltransferase, phosphoribosylglycinamide synthetase, phosphoribosylaminoimidazole synthetase)
- RPL17-C18orf32 (RPL17-C18orf32 readthrough)
- DDX60L (DExD/H-box 60 like)
- ATF7IP (activating transcription factor 7 interacting protein)
- RPS5 (ribosomal protein S5)
- UBE2D2 (ubiquitin conjugating enzyme E2 D2)
- SERPINA3 (serpin family A member 3)
- RPS14 (ribosomal protein S14)
- RPL35 (ribosomal protein L35)
- ASPM (assembly factor for spindle microtubules)
- LGALS1 (galectin 1)
- IFIT3 (interferon induced protein with tetratricopeptide repeats 3)
- S100A10 (S100 calcium binding protein A10)
- SRGAP1 (SLIT-ROBO Rho GTPase activating protein 1)
- CCDC88A (coiled-coil and HOOK domain protein 88A)
- PARP14 (poly(ADP-ribose) polymerase family member 14)
- SRGN (serglycin)
- RPL36A (ribosomal protein L36a)
- SOCS6 (suppressor of cytokine signaling 6)
- PNPT1 (polyribonucleotide nucleotidyltransferase 1)
- FERMT1 (FERM domain containing kindlin 1)
- PMP22 (peripheral myelin protein 22)
- ZNFX1 (zinc finger NFX1-type containing 1)
- TPI1 (triosephosphate isomerase 1)
- RPL34 (ribosomal protein L34)
- GLO1 (glyoxalase I)
- KPNB1 (karyopherin subunit beta 1)
- CENPE (centromere protein E)
- RPS29 (ribosomal protein S29)
- SEPTIN7 (septin 7)
- DEK (DEK proto-oncogene)
- RPL27 (ribosomal protein L27)
- S100A6 (S100 calcium binding protein A6)
- TUBB6 (tubulin beta 6 class V)
- DARS1 (aspartyl-tRNA synthetase 1)
- CBX3 (chromobox 3)
- RPS15 (ribosomal protein S15)
- TUBA1B (tubulin alpha 1b)
- OAS2 (2'-5'-oligoadenylate synthetase 2)
- MYL12A (myosin light chain 12A)
- PPIA (peptidylprolyl isomerase A)
